Organism: Mus musculus
Source: Enrichr library RNAseq Automatic GEO Signatures Mouse
Set type: genes differentially expressed between conditions of a GEO RNA-seq study

Up-regulated or higher (250):
Natd1, Wt1, Ppp6c, Bdh1, Sfrp5, Nudt16l1, Basp1, F11r, Klhdc9, Hap1, Mthfd2l, Phf6, Tubb2a, Serpina10, Nup210, Rhpn1, 1700003E16Rik, Tspan13, Gm12033, Itgb4, Tfdp2, Potefam3b, Has3, Chchd6, Fem1a,
Prkx, Castor2, Mycn, Sertad4b, Tmem200c, Tmem231, Nat14, Tdg, Znrf2, Lhx1, Rbm18, Fstl5, Tpcn1, Ddo, Il34, Tubb4a, GM29106, Doc2a, Zdbf2, Bscl2, Nbeal2, Kpna2rt, Lrrc73, Ndn, Pak6,
Ppdpf, Sinhcaf, Ankrd45, Fbxw9, Unc5d, Dusp3, Spryd4, Vps37b, Entpd6, Rab36, Rbmx, Znrf1, Scn3a, Hdac4, Cdh10, RP23-62O7.9, Ppp1r3d, Bbs1, Dnal1, Tomm20, Morn2, D130043K22Rik, Rhobtb2, Med25, Tex2,
Rit2, Sesn3, Xpr1, Slitrk5, Cacfd1, Cftr, Elapor1, Sphk2, Dyrk3, Cnih2, Vmn2r87, Scyl2, Stk11ip, Prune1, Gpr68, Atg12, Meaf6, Efnb3, Drc1, Pakap, Ubxn2b, Satb1, Ift57, Sephs1, Coq4,
Rnf38, Tpgs2, Mal2, Pkia, Dcaf12l1, Celf6, Ypel1, Cfap418, 6330409D20Rik, Vgll4, Caly, Ift22, Mgat4b, Dusp16, Mest, Ptch2, Trib2, Clip4, Arl5b, Tmed8, Enkd1, Sox11, Uchl1, Slc22a5, Slc28a1,
Capn10, Ahcyl2, Gpr83, Trpv2, Trp53bp1, Sorbs2, Nrsn2, Pcbp3, Pcgf3, Rln1, Snhg11, Prmt2, Fam174b, Yeats4, B630019K06Rik, Mok, Mapre3, Hsf2, Ap1g2, Klhl42, Cldn12, Camk2n2, Grcc10, Kcnk2, Ift122,
Cfap69, Mllt11, Vwa5b1, Sema3d, Prrt1, Nova2, Eif4e3, Sapcd1, Zswim6, Tlx3, Cpeb2, Pnma8a, Rab2b, Sh2d3c, Abtb3, Orai2, Lamp5, Cilk1, Jund, Tecpr2, Prkar2a, Yipf6, Trp53bp2, Pcsk5, Tubb3,
Ccdc184, Ntng2, Anks1b, Star, Prkcg, Tnrc6c, Trp53inp2, Rcan1, Tmem215, Hmx1, Cntnap2, Naa40, Ssbp4, Wbp1, 4921524J17Rik, Tnfaip8l3, Camk2a, Cwh43, Mafk, Ctnna2, Ctxn1, Smim45, Ralgps2, Timm29, Ccdc160,
Syt5, Stx1a, Gabra2, Rimkla, Grip1, A530084C06RIK, Gck, Gpr85, Rtp1, Jpt1, Cfap300, Gm20604, Ttll4, Ttll13, Slc10a4, Nap1l5, Hsph1, Cmas, Rpgr, GM10702, Klhl7, Arhgap32, Dennd2b, Gdap1l1, Gm9574,
Dbn1, Pdxk, Pla2g6, Cdc42se2, Zwint, Cystm1, Pcdha11, Nsg2, Ccdc157, Ttll1, Hmgb3, Gm3470, Bbs2, Fitm2, Cep19, Pbx4, Ccdc148, Tuba1a, Hrk, Caln1, Qrfpr, Kpna1, Sct, Tub, Gpr149

Down-regulated or lower (250):
1600012H06Rik, 1810055G02Rik, Acadm, Acbd3, Acbd5, Acvrl1, Adamts2, Adar, Adcy1, Adcy7, Adgrd1, Adipor2, Aldh18a1, Aldh1a2, Alk, Als2, Amer1, Ammecr1, Anxa4, Aph1b, Araf, Arhgap22, Arl1, Atf5, Atxn10,
B3gnt9, B4galt1, Becn1, Bpnt2, Brd7, Ca6, Capg, Cavin2, Ccdc127, Cd164, Cdh2, Cdkn1c, Cdr2l, Cebpa, Cebpb, Cebpzos, Cers2, Ciao2a, Cntn2, Col3a1, Col6a1, Col6a2, Colq, Coprs, Cox6a2,
Crabp1, Crabp2, Cxcl12, Cxcl14, Cyb5r1, Dbndd2, Derl1, Desi2, Ednra, Elp1, Emilin2, Emp2, Erc1, Erlec1, Esd, Fam120c, Fam78b, Fam91a1, Fbln2, Fbxo10, Fbxo45, Fech, Fgd5, Fgf2, Fgf21,
Fndc3a, Fosl2, Foxn2, Foxn3, Gabpb2, Gabrd, Galnt15, Gba1, Gdnf, GM20425, Gm26566, Gm43720, Golga7, Gpaa1, Gprc5b, Hbegf, Hipk3, Hmga1, Hs2st1, Hs3st1, Ifitm2, Igfbp5, Il13ra1, Il1rap, Il1rn,
Il3ra, Rif1, Ints14, Isoc1, Itga11, Itga5, Jade2, Kat2b, Kcnq3, Kdelr3, Kdm6b, Klhl23, Klhl9, Kpna4, Lamp2, Larp7, Ldlrad4, Leprotl1, Lipa, Lman1, Lox, Lsp1, Ltbp2, Ly6g6d, Man1a2,
Mbnl2, Mbtps2, Hgf, Mettl6, Mmp11, Mmp19, Mpp7, Mrps24, Mtr, Nacc1, Napb, Neto2, Niban1, Nid1, Nid2, Nipa1, Nipbl, Nipsnap2, Nkap, Nkiras2, Npc2, Nras, Nrxn1, Ntng1, Nupr1,
Nutf2-ps2, Nwd2, Ocln, Ocrl, Osmr, Ostm1, Ostn, P4hb, Pde3b, Pde8a, Pja2, Plac8, Pmpca, Pofut4, Prkar1a, Ptbp3, Pxk, Rab11b, Rab11fip2, Rab8b, Rap2c, Rara, Rgs3, Rhbdd1, Rhou,
Rnf141, Rnf170, Rnf24, Rrbp1, Scaf11, Schip1, Sec23a, Septin6, Serinc1, Serpinb2, Serpinb9, Sgcb, Spp1, Sh3kbp1, Siae, Slc24a4, Slc2a13, Slc39a14, Slc39a3, Slc39a6, Slc7a2, Slc9a1, Slfn10, Snap29, Snapin,
Socs5, Sorl1, Spcs1, Spg11, Spidr, Sppl2a, Srp14, Sspn, St6galnac5, Stag2, Steap1, Steep1, Sv2c, Syndig1, Synrg, Tbc1d22a, Tbc1d4, Tcea1, Tfpi2, Tgfb1, Timp1, Tmed10, Tmem109, Tmem128, Tmem192,
Tmem45a, Tmem47, Tmem64, Tmem87a, Tmem91, Tnfrsf1b, Trib3, Txlna, Uba6, Ube4a, Ugcg, Ugt1a6a, Ugt1a7c, Uhmk1, Usp38, Vipr1, Xk, Xpot, Zfp106, Zfp180, Zfp729a, Zfp729b, Zfp738, Zfp874a, Zmpste24

Gene list: Demethylase Kdm6 Cerebellar Granule GSE106120 1
Study: GSE106120
